Organism: Homo sapiens
Source: Harmonizome dataset LINCS L1000 CMAP Signatures of Differentially Expressed Genes for Small Molecules
Set type: small molecule perturbation
Association: gene-small molecule associations by differential expression of gene following small molecule perturbation
Measurement: gene expression by L1000 assay

Increased expression (53):
- 1060P11.3
- ARHGAP29 (Rho GTPase activating protein 29)
- ASCL1 (achaete-scute family bHLH transcription factor 1)
- AZGP1 (alpha-2-glycoprotein 1, zinc-binding)
- CA2 (carbonic anhydrase 2)
- CAMP (cathelicidin antimicrobial peptide)
- CCL4 (C-C motif chemokine ligand 4)
- CCND2 (cyclin D2)
- CEACAM8 (CEA cell adhesion molecule 8)
- CLC (Charcot-Leyden crystal galectin)
- CLEC2B (C-type lectin domain family 2 member B)
- COL11A1 (collagen type XI alpha 1 chain)
- COXFA4L2 (cytochrome c oxidase hypoxia associated subunit FA4L2)
- CP (ceruloplasmin)
- CPE (carboxypeptidase E)
- DEFA4 (defensin alpha 4)
- ERBB4 (erb-b2 receptor tyrosine kinase 4)
- GDPD5 (glycerophosphodiester phosphodiesterase domain containing 5)
- GNAI1 (G protein subunit alpha i1)
- HHEX (hematopoietically expressed homeobox)
- IGFBP5 (insulin like growth factor binding protein 5)
- JUP (junction plakoglobin)
- KCNJ16 (potassium inwardly rectifying channel subfamily J member 16)
- KCTD14 (potassium channel tetramerization domain containing 14)
- KRT19 (keratin 19)
- KRT23 (keratin 23)
- LPAR6 (lysophosphatidic acid receptor 6)
- MEF2C (myocyte enhancer factor 2C)
- MFAP5 (microfibril associated protein 5)
- MMP9 (matrix metallopeptidase 9)
- NPTX2 (neuronal pentraxin 2)
- NTRK2 (neurotrophic receptor tyrosine kinase 2)
- NUPR1 (nuclear protein 1, transcriptional regulator)
- PEG3 (paternally expressed 3)
- PERP (p53 apoptosis effector related to PMP22)
- PRG2 (proteoglycan 2, pro eosinophil major basic protein)
- PROM1 (prominin 1)
- RADX (RPA1 related single stranded DNA binding protein, X-linked)
- REEP5 (receptor accessory protein 5)
- RGS5 (regulator of G protein signaling 5)
- RNF128 (ring finger protein 128)
- RNF44 (ring finger protein 44)
- SOX11 (SRY-box transcription factor 11)
- SPRY1 (sprouty RTK signaling antagonist 1)
- ST6GAL1 (ST6 beta-galactoside alpha-2,6-sialyltransferase 1)
- SULF1 (sulfatase 1)
- TERT (telomerase reverse transcriptase)
- TGFA (transforming growth factor alpha)
- TSPAN12 (tetraspanin 12)
- VAV3 (vav guanine nucleotide exchange factor 3)
- VNN1 (vanin 1)
- VSNL1 (visinin like 1)
- VTCN1 (V-set domain containing T cell activation inhibitor 1)

Decreased expression (51):
- BST2 (bone marrow stromal cell antigen 2)
- AK1 (adenylate kinase 1)
- GNAS (GNAS complex locus)
- FBLN1 (fibulin 1)
- BUD23 (BUD23 rRNA methyltransferase and ribosome maturation factor)
- PLAT (plasminogen activator, tissue type)
- FOXO1 (forkhead box O1)
- MSX1 (msh homeobox 1)
- USP7 (ubiquitin specific peptidase 7)
- DKK1 (dickkopf Wnt signaling pathway inhibitor 1)
- PRKCA (protein kinase C alpha)
- MSRB2 (methionine sulfoxide reductase B2)
- PTGDS (prostaglandin D2 synthase)
- TSPAN3 (tetraspanin 3)
- KIF14 (kinesin family member 14)
- LPAR1 (lysophosphatidic acid receptor 1)
- ABL1 (ABL proto-oncogene 1, non-receptor tyrosine kinase)
- UGCG (UDP-glucose ceramide glucosyltransferase)
- DHRS11 (dehydrogenase/reductase 11)
- PGD (phosphogluconate dehydrogenase)
- LYSET (lysosomal enzyme trafficking factor)
- ATMIN (ATM interactor)
- IGFBP4 (insulin like growth factor binding protein 4)
- RHOA (ras homolog family member A)
- SRPX (sushi repeat containing protein X-linked)
- CDC20 (cell division cycle 20)
- AP1S2 (adaptor related protein complex 1 subunit sigma 2)
- CTSB (cathepsin B)
- TGM2 (transglutaminase 2)
- XPNPEP1 (X-prolyl aminopeptidase 1)
- OLFML3 (olfactomedin like 3)
- SLC30A9 (solute carrier family 30 member 9)
- PLAC8 (placenta associated 8)
- FABP5 (fatty acid binding protein 5)
- GADD45B (growth arrest and DNA damage inducible beta)
- NEDD9 (neural precursor cell expressed, developmentally down-regulated 9)
- IL7R (interleukin 7 receptor)
- ECI2 (enoyl-CoA delta isomerase 2)
- ERBB2 (erb-b2 receptor tyrosine kinase 2)
- SLC39A8 (solute carrier family 39 member 8)
- CAST (calpastatin)
- YKT6 (YKT6 vesicular SNARE protein)
- HK1 (hexokinase 1)
- OPN3 (opsin 3)
- PRDX6 (peroxiredoxin 6)
- LGALS3BP (galectin 3 binding protein)
- ZNF185 (zinc finger protein 185 with LIM domain)
- EFEMP1 (EGF-like fibulin extracellular matrix protein 1)
- UAP1 (UDP-N-acetylglucosamine pyrophosphorylase 1)
- RCAN1 (regulator of calcineurin 1)
- NES (nestin)

Gene set: BRD-K31688005_-666_HA1E_6.0_h_10.0_um
